Organism: Homo sapiens
Source: Harmonizome dataset Tahoe Therapeutics Tahoe 100M Perturbation Atlas
Set type: drug perturbation
Association: gene-drug perturbation associations by differential expression of gene following drug perturbation
Measurement: gene expression by RNA-seq

Increased expression (100):
MUC6, VEGFA, NDRG1, HSPA5, TXNIP, FAM13A, MDM2, PPP2R2A, HSP90AA1, TNFRSF10B, EZR, P4HA1, ANKRD11, CCNY, RBPJ, WAC, HSP90B1, MUC5AC, ESYT2, KDM6A, FLNB, P4HB, GPRC5A, GFPT1, MED13L,
KRT8, ZNF292, POTEF, GRB10, UBA6, GBE1, EEF1A1, FHIP1A, FTH1, GOLGA4, KMT2E, ERO1A, FNDC3B, ITGA6, TPM3, AGAP1, PARD3, RREB1, COPA, RNF145, MYO5B, CALR, HSPA9, EPS8, TFG,
TPD52, CCNL1, MACF1, ZFAND3, SPAG9, SLC2A1, NUP58, SUCO, KDM2A, RAB6A, PDIA6, PABPC1, KAT6B, RALGPS2, EEF2, DYRK1A, PPP1R15A, USP3, MXI1, IBTK, MYH9, ARF4, TSC22D2, MXD1, HELZ,
PDS5B, ACBD3, PUM1, ANXA11, MMAB, DNM2, UGCG, KCNK1, ERC2, PACSIN2, HERPUD1, CTNNA1, SETD5, ERRFI1, DNAJC3, YTHDC1, LRRC1, RYBP, FNBP1L, DHX15, TRA2A, LGR4, NAMPT, PDIA3, MKLN1

Decreased expression (100):
- GAPDH (glyceraldehyde-3-phosphate dehydrogenase)
- TMSB10 (thymosin beta 10)
- PTMA (prothymosin alpha)
- TPT1 (tumor protein, translationally-controlled 1)
- SLC12A2 (solute carrier family 12 member 2)
- RPLP2 (ribosomal protein lateral stalk subunit P2)
- SLC7A11 (solute carrier family 7 member 11)
- CD55 (CD55 molecule (Cromer blood group))
- RPS3 (ribosomal protein S3)
- RPL26 (ribosomal protein L26)
- RPLP1 (ribosomal protein lateral stalk subunit P1)
- ATP1B1 (ATPase Na+/K+ transporting subunit beta 1)
- CADPS (calcium dependent secretion activator)
- ONECUT3 (one cut homeobox 3)
- RPL12 (ribosomal protein L12)
- NALF1 (NALCN channel auxiliary factor 1)
- RPS19 (ribosomal protein S19)
- RPL34 (ribosomal protein L34)
- RPL36 (ribosomal protein L36)
- RPS6 (ribosomal protein S6)
- NPSR1 (neuropeptide S receptor 1)
- RPL11 (ribosomal protein L11)
- RPS8 (ribosomal protein S8)
- RPS29 (ribosomal protein S29)
- RPS24 (ribosomal protein S24)
- S100P (S100 calcium binding protein P)
- RPL23 (ribosomal protein L23)
- RPL35A (ribosomal protein L35a)
- MYO1E (myosin IE)
- VCL (vinculin)
- RPL9 (ribosomal protein L9)
- RPL5 (ribosomal protein L5)
- RPL31 (ribosomal protein L31)
- RPS12 (ribosomal protein S12)
- LOC112694756 (uncharaterized LOC112694756)
- RPL19 (ribosomal protein L19)
- RNF43 (ring finger protein 43)
- SCD (stearoyl-CoA desaturase)
- RPS25 (ribosomal protein S25)
- RPS23 (ribosomal protein S23)
- LDHA (lactate dehydrogenase A)
- RPS27A (ribosomal protein S27a)
- RPL32 (ribosomal protein L32)
- RPL37A (ribosomal protein L37a)
- RPL18 (ribosomal protein L18)
- POF1B (POF1B actin binding protein)
- TNS4 (tensin 4)
- CD44 (CD44 molecule (IN blood group))
- RACK1 (receptor for activated C kinase 1)
- RPL17-C18orf32 (RPL17-C18orf32 readthrough)
- RPL13A (ribosomal protein L13a)
- SMYD3 (SET and MYND domain containing 3)
- KLF5 (KLF transcription factor 5)
- RPS17 (ribosomal protein S17)
- AREG (amphiregulin)
- FTL (ferritin light chain)
- RPL27 (ribosomal protein L27)
- IER3 (immediate early response 3)
- RPS11 (ribosomal protein S11)
- PKP2 (plakophilin 2)
- S100A10 (S100 calcium binding protein A10)
- MBD5 (methyl-CpG binding domain protein 5)
- EIF1 (eukaryotic translation initiation factor 1)
- RPL7A (ribosomal protein L7a)
- RPL30 (ribosomal protein L30)
- RPS13 (ribosomal protein S13)
- RPS27 (ribosomal protein S27)
- S100A9 (S100 calcium binding protein A9)
- RPLP0 (ribosomal protein lateral stalk subunit P0)
- EPCAM (epithelial cell adhesion molecule)
- RPL38 (ribosomal protein L38)
- RPS14 (ribosomal protein S14)
- RPL35 (ribosomal protein L35)
- PPP3CA (protein phosphatase 3 catalytic subunit alpha)
- RPL37 (ribosomal protein L37)
- RAB10 (RAB10, member RAS oncogene family)
- ALCAM (activated leukocyte cell adhesion molecule)
- CCND1 (cyclin D1)
- SOX9 (SRY-box transcription factor 9)
- ZBTB20 (zinc finger and BTB domain containing 20)
- RPS21 (ribosomal protein S21)
- ARL6IP1 (ARL6 interacting reticulophagy regulator 1)
- AHNAK (AHNAK nucleoprotein)
- LOC102724023 (glutamine amidotransferase class 1 domain containing 3B)
- ITFG1 (integrin alpha FG-GAP repeat containing 1)
- RPS15 (ribosomal protein S15)
- ITPR2 (inositol 1,4,5-trisphosphate receptor type 2)
- SLCO1B3 (solute carrier organic anion transporter family member 1B3)
- TNFRSF21 (TNF receptor superfamily member 21)
- MT2A (metallothionein 2A)
- RPL27A (ribosomal protein L27a)
- RPL8 (ribosomal protein L8)
- RPS10 (ribosomal protein S10)
- FBXL17 (F-box and leucine rich repeat protein 17)
- IMMP2L (inner mitochondrial membrane peptidase subunit 2)
- ROCK2 (Rho associated coiled-coil containing protein kinase 2)
- RRBP1 (ribosome binding protein 1)
- PTPRK (protein tyrosine phosphatase receptor type K)
- ANK3 (ankyrin 3)
- RPL36A (ribosomal protein L36a)

Gene set: Eplerenone_LS 180
Eplerenone perturbation in LS 180 cell line (Tahoe Therapeutics)
